Organism: Rattus norvegicus
Source: Enrichr library DrugMatrix
Set type: genes differentially expressed in rat or human cells and tissues after a compound
Resource: https://ntp.niehs.nih.gov/drugmatrix/

Up-regulated or higher (291):
A2m, Abcb11, Acaca, Acadvl, Acox2, Acp2, Acsl1, Adi1, Adora3, Agrn, Agt, Ahcy, Ak2, Ak3, Aldh3a2, Apcs, Apoa1, Arf4, Arhgef19, As3mt, Ascc3, Atp5f1c, Atp5f1d, Atp5mc1, Atp5mc2,
Atp5pb, Atp5po, Atp6ap2, Atp6v1a, Bckdhb, Bckdk, Bmp1, Bri3, Bsg, C13h1orf115, C1h19orf12, C1qbp, C2, C4bpa, C4bpb, Ca5a, Calm2, Calm3, Canx, Ccdc28a, Ccdc47, Cd302, Cdc42, Cdc50a, Cdh1,
Cdo1, Ceacam1, Cert1, Cfi, Cidea, Cideb, Cisd1, Clu, Cmpk1, Cmpk2, Cmtr1, Cnp, Coa5, Copa, Copb2, Copz1, Cp, Cpd, Cpt1a, Cxcl10, Cxxc5, Cycs, Cyp17a1, Cyp3a18, Cyp3a23-3a1,
Dapk1, Degs1, Dgat2, Dhtkd1, Dio1, Dmgdh, Uox, Dpp4, Dpyd, Dusp7, Ece1, Echs1, Eci3, Ephx2, Erp29, Ethe1, F10, Faap24, Fah, Fasn, Fbp1, Fbxo9, Fmo3, Fndc3b, Ftcd,
Furin, G0s2, G3bp2, Gc, Gda, Gdi2, Gfm1, Gk, Glyatl2, Gnmt, Gpm6a, Gys2, Haao, Hacl1, Havcr1, Helz2, Hmga2, Hmox1, Hp, Hrg, Hsd17b12, Hsd17b6, HSD3B, Hspa5, Hspe1,
Ibsp, Ifit1, Ifit2, Ifit3, Immt, Inhbe, Insig2, Irf7, Irf9, Irgm, Itih3, Ivd, Kdelr1, Kdelr2, Kynu, Lamp2, Lcat, Ldha, Ldhal1, Lgals3bp, Lman1, LOC100910973, LOC120101643, LOC679725, Magt1,
Manf, Maob, Map2k1, Mat1a, Mcee, Mdh1, Mdh2, Mgat1, Mgat2, Mgat3, Mpnd, Mrfap1, Mrps12, Mst1, Mtarc2, Mtch2, Mtmr7, Myo1b, Ndufa5, Ndufb11, Ndufb5, Ndufs7, Nipsnap1, Nipsnap3a, Nnt,
Nptxr, Nr1h4, Nrbp2, Nupr1, Oas1b, Oas1k, Oasl, Orm1, P4hb, Pabir1, Pah, Parp9, Pcca, Pck1, Pdia3, Pdia4, Pfkfb1, Pgam1, Pgk1, Pigr, Pklr, Plpp3, Pnpla2, Pnpt1, Ppa1,
Prkar2a, Proc, Psma1, Psma5, Psma6, Psmb9, Psmd2, Ptgis, Pttg1ip, Rdh16, Reep6, RGD1309362, RGD1561181, Rnasek, Rnf114, Rpl10, Rpl39, Rpl6, Rps20, Rraga, Rrbp1, Rsad2, Rxrg, Samd9, Scarb1,
Scp2, Sdcbp, Sdhb, Sdhd, Sds, Sec11a, Sec11c, Sec22b, Serp1, Serpina11, Serpina3m, Serpina3n, Serping1, Sert1, Shfl, Shisa5, Slc16a1, Slc22a18, Slc25a20, Slc25a3, Slc25a30, Slc27a2, Slc2a2, Slc2a5, Slc31a1,
Slc37a4, Slc38a2, Slc38a4, Slc6a13, Smad5, Smim14, Smpd1, Snw1, Sorbs2, Sp110, Stap2, Stat1, Stat2, Stat3, Stt3b, Suclg1, Sult1a1, Tacr1, Taldo1, Tdrd7, Tfrc, Tgoln2, Thada, Timm23, Tm4sf4,
Tmbim6, Tmed2, Tmem176a, Trappc13, Trim5, Tspan3, Tspan31, Tubb4b, Ube2b, Ube2l6, Uqcrc2, Usp18, Vkorc1, Vtn, Zfhx4, Zfp36l1

Down-regulated or lower (309):
Depp1, Hsd17b10, Tmem205, Msrb1, Ran, Ces1e, Fetub, Cd8b, Klkb1, Hmgcr, Abcc2, Nop10, Amacr, Gsta2, Mrpl16, Pemt, Rita1, Hspa8, Idi1, Col18a1, Agxt2, Adtrp, Tbca, Ppdpf, Cyp7a1,
Cd14, Lage3, Fcgrt, Ugt2b15, Pef1, Prph, Lamtor2, Tat, Dnpep, Ctla2a, Retsat, Spp2, Cpq, Acox1, Acsl4, Dcxr, Sult2a1, Dnajc15, Ttn, Slc22a1, Slc66a2, Ephx1, Rpl12, Znrf1, Psmb3,
Ugp2, Ces1c, Rab11a, Pecr, C1qc, Rrp7a, Pfdn1, Ntmt1, Hmgn1, Tmed9, Tmem223, Gclm, Rtcb, RGD1563521, Mesd, Ccl5, Actl6a, Apoe, Acadm, Cmbl, Slc38a3, Rpl32, Echdc2, Rbis, Pbld1,
Rdh11, Gstm1, Gsta3, Eif5, Rps8, Slc10a1, Sparc, Gclc, Rps15, Timm10, CES5, Map2k5, Psmb7, Akr1a1, Baat, Stbd1, Gjd2, Rps19, Sult1e1, Naxd, Srd5a1, Mrpl28, Lrp1, Rps17, Ndfip1, Cyb5a,
Nudt4, Cox7b, Marchf6, Rps6, Mif, Vegfa, Serpina3c, Fahd2a, Lipc, Serf2, LOC302085, Glod5, Rnls, Acaa1b, Cd74, Rexo2, Pkdcc, Shmt2, Wfdc2, Eif4e2, Psmc2, Papss2, Samm50, Naxe, Alad,
Lgals8, Rpl10a, Hacd2, Anapc11, Babam2, Rbp1, Gbe1, Pon2, Cth, Slc39a8, Lyve1, Eif2s2, Prodh2, Fabp7, Clk4, Tmem256, Creg1, Atp6v0b, Zfp354a, Ca3, Nop9, Cyp51, Aox1, Nrep, S100a16,
Crym, Arap1, Akr1c14, Nr0b2, Gpha2, Slc22a7, Echdc1, Nsdhl, Gstt3, Tmem150a, Ctdsp1, Tst, Rarres2, Fth1, RGD1565157, Gpat4, RT1-Da, Ndufb8, Sod1, Id2, Use1, Pts, Cyp2a2, Sc5d, Tyrobp,
Plg, Insyn1, Irak1, Tcp1, Cpb2, Stac3, Pgrmc1, Akr7a3, Rbbp7, Kcna2, Reln, Tsku, Cops4, Hao2, Phb2, Mbl1, Itpa, Tbce, Guk1, Bloc1s2, Macrod1, Csad, Apoc1, Ehhadh, Kmo,
Txndc15, Alb, Rnf139, Acaa2, Etfb, Eif2s1, Psme1, Lactb2, Rida, Enpep, Rhoa, Mgst1, Nfe2l2, Prdx1, C3, Pdia5, Cept1, Slco2b1, Gck, Lamtor1, Aif1, Abcb6, Dram2, Rps11, Nit2,
Rnase4, Cyp4f6, Cdipt, Rpl23, Eif4a1, Nme3, Ddc, Selenbp1, Jtb, Crot, Cyp2c22, Rps3a, Pxmp2, Msmo1, Dab2ip, Selenop, Csrp1, Rnaset2, Cnn3, Itm2c, Cela1, Cxcl12, Slpi, Fads2, Glul,
Stmp1, Cldn3, Rps10, Cyp2e1, Erlin1, Pmvk, Avpr1a, Ltap1, Sccpdh, Ang, RGD1564906, Rpl29, Npc2, Fcna, Pgap6, Mgat4b, Pacc1, Osgin1, Abca8a, Apoa2, Lhpp, Slc19a2, Tmem14c, Mpc1, Rab17,
Asgr1, Dus1l, Vps25, SULT1C1, Zfp260, Mtarc1, C1qa, Eef1b2, Cavin3, Rpsa, Otc, Plaat3, Pnp, Cyp2c6, Grhpr, Cpn1, Fmo5, Fabp1, Akr1d1, Khk, Adh1c, Hsd17b2, Herpud1, Fads1, Ccl6,
Tprg1l, Dnase1l3, Itih4, Serpina10, Snrnp25, Mvd, Atp5f1a, Pfdn5

Gene list: Betamethasone-79 mg/kg in Corn Oil-Rat-Liver-1d
